Silenced gene: EDARADD
Species: Homo sapiens
Database: CM4AI KOLF21J CRISPRi Gene Perturbation Atlas, Harmonizome

Up-regulated genes (236):
SPEGNB, CCR2, LHX3, TEX46, MCHR1, AMBP, DHRS12, TMIGD2, USP17L2, PHF24, CRYBB2, LHX2, ZACN, ABCA6, SNAPC1, SLC6A20, AGTR1, PTGER2, APOA2, KDM8, TRMT10C, PRSS36, EIF5A, FRK, OR5V1,
CYBB, PDE7B, CCDC178, MR1, CLEC6A, C4orf54, OR52B6, COA1, RAD51AP2, ANGPTL8, IL31RA, METTL21C, AOC3, P2RY10, CFHR3, LZTS1, IL10RA, DUOX2, PPP1R14C, ABHD15, SRL, ATF1, FMOD, HES2, TNFRSF6B,
TYRP1, RAB2A, GLOD5, ABCD2, MS4A4A, CYB5R4, SLC5A7, WSB2, TMEM238L, MPC1, ASB9, GCSAM, C13orf46, BBOF1, TSGA13, ADGB, SPMIP3, TRIM24, PCDHB11, NPFF, OR51M1, TMEM89, CDKN1B, TTC22, MAGEB17,
ITGB2, PRDM12, XRCC6, ARAP3, RAB15, DLX4, RASL10A, OTOP2, MTUS1, TNFSF15, IL17D, GRB10, KCTD9, C1QTNF1, GPAT2, ABCA10, GNA15, WFDC9, DYNC2I1, EVPLL, ADGRG7, PTPRQ, PROX2, DIPK2B, CLXN,
P2RX3, GGT5, AZIN2, LIX1, GPR146, CETP, C5AR2, SELENOS, HELT, SPI1, TNFRSF18, PGLYRP2, TEX12, ADH1A, DNASE2B, BTBD19, PRB1, ZNF835, MMRN1, PPDPFL, TSPAN19, CIMIP2B, WFDC13, ISM2, CLDN14,
PRSS37, MEIOSIN, OXGR1, THSD4, CD300LG, TNFAIP6, ADGRF5, SMIM35, MSX2, NPIPB8, CFAP54, F2, KIF19, PDZD8, NOTUM, EBNA1BP2, ADRB1, SERTAD3, BRINP2, IL36G, VEGFD, MCM10, PCDHGB5, NIPAL2, ARMS2,
CFAP206, SLC41A1, PTGFR, EMID1, KBTBD11, GON4L, CRELD1, C8orf48, M1AP, FCN1, TPSG1, CCDC166, RPAIN, PADI4, AANAT, NEU4, MICOS10-NBL1, LRRC38, OR2AG1, CLDN16, LAMP3, BLZF1, ITFG1, ADGRE3, ASPA,
KLHL14, CDH3, MYL1, EMC1, TMPRSS7, AIPL1, TTI1, CD5, OR56A4, OR7D2, TMEM191B, MAP3K19, FLI1, SPDEF, KHDC3L, OR52E5, PAGE4, VAX2, ESAM, C15orf62, SH2D4B, ZNF593OS, ACKR1, ANKK1, CPED1,
CRYGN, MRPL17, DCST1, BSPH1, SASH3, GGTA1, LRRC61, FN3K, CAMK2B, RDH8, MAB21L3, RIMBP2, NOX1, ILRUN, ISL1, CRB1, TRPM2, LRRC53, TAL1, CDH19, OSTN, CYP2C8, IFITM10, NYAP2, RSPH10B,
LOXL4, DMBX1, SIGLEC15, GPLD1, ZNF512B, TAB1, NECTIN2, MT1A, FETUB, KCNK2, TRMT2A
